Set: Temsirolimus_SW 1088
Species: Homo sapiens
Database: Harmonizome dataset Tahoe Therapeutics Tahoe 100M Perturbation Atlas
Description: Temsirolimus perturbation in SW 1088 cell line (Tahoe Therapeutics)
Set type: drug perturbation
Association: gene-drug perturbation associations by differential expression of gene following drug perturbation
Measurement: gene expression by RNA-seq

Increased expression (100):
MYH9, SOD2, IL6, FNDC3B, CXCL8, GBE1, EGFR, IGFBP3, FNIP1, COL5A1, VEGFA, HIVEP2, ZCCHC7, ZNF638, KYNU, HSPA9, PLEC, PRELID2, NCOR2, ZSWIM6, MSN, VEGFC, NRXN3, SAMD4A, RUNX1,
CDH13, TNS3, NBAS, TTC3, LPP, FN1, STC2, NAV2, POTEF, DST, ROBO1, CSNK1A1, SDK1, RABGEF1, GRB10, PDXDC1, ATXN1, HNRNPC, INSIG2, HYOU1, FBXL7, BRD2, CALR, TPST1, ABL2,
FLNA, HSP90AA1, IGF2, SLC41A2, INTS6, ABLIM3, RNF145, PTPN12, GSE1, CYLD, TGFB1, NFE2L1, SIPA1L1, TAX1BP1, FER, TNIP1, PFKFB4, ABCA1, SCFD1, SENP6, SMG1, POLR2A, KDM7A, LRRC8C, SLC8A1,
ARFGEF2, CACNA1C, SRGAP1, F3, DPYD, NOTCH2, UAP1, N4BP2L2, RND3, KDM3B, HDAC9, FAM219A, BIRC3, ASAP2, IRAK2, RBMS3, YAP1, ITCH, MAGT1, SH3GL1, ARB2A, FAM13B, ACTR2, LSAMP, MMP12

Decreased expression (100):
GAPDH, MT2A, TMSB10, VIM, SPARC, HLA-B, COL6A3, LOX, PTMA, ANXA2, SERPINE1, COL1A2, B2M, MT1X, LOXL2, ITGB1, COL1A1, ERO1A, ERC2, NDRG1, H3-3B, RICTOR, IGFBP7, P4HA2, PRSS23,
LGALS1, STC1, FTL, AKAP12, ARL6IP1, ZNF292, CYP1B1, TIMP1, S100A10, SMAD3, FKBP10, OGA, AHNAK, CALM2, HLA-C, RPL34, GNAS, CAV1, NRP1, RNF24, UBE2H, TMSB4X, P4HA1, CAPZA1, SFTPA2,
LOC112694756, TAGLN2, MARCKS, PAG1, RBM25, RPLP1, S100A9, ELL2, RPL35A, RPL37, RPL23, ENO1, CD44, EFNA5, RPL31, EIF1, ASPH, DCBLD2, SCD, HLA-A, BRAF, RPS24, RLF, HIF1A, MAP1B,
ELF2, COG5, CTSB, AKAP9, PCCA, CALU, EIF2AK1, ANKRD12, LDHA, RPS13, PCM1, RPS23, SEMA3A, MEF2A, GPCPD1, CLEC1B, DSCAM, SUB1, PPFIBP1, SSR1, PXMP2, CNOT8, CFDP1, MMP14, KLHDC10
